Set: Cysteamine (hydrochloride)_SW 1088
Species: Homo sapiens
Database: Harmonizome dataset Tahoe Therapeutics Tahoe 100M Perturbation Atlas
Description: Cysteamine (hydrochloride) perturbation in SW 1088 cell line (Tahoe Therapeutics)
Set type: drug perturbation
Association: gene-drug perturbation associations by differential expression of gene following drug perturbation
Measurement: gene expression by RNA-seq

Increased expression (100):
COL6A3 TGFBI MYH9 NRXN3 COL6A2 HMGA2 COL6A1 SMAD3 AKAP12 ELL2 ECE1 ITGA2 SERPINE1 PTPN12 ITGA3 NAV1 COL7A1 IMMP2L FLNA PDLIM5 FNDC3B SMURF1 SHB LRRFIP1 COL5A1
SLC4A7 PLEC SEPTIN9 SLC6A6 RTN4 SPTBN1 MICAL3 EGFR BBS9 HIPK2 LIMS1 AKAP13 GAPDH SPARC MAPK8 MYOF COL4A1 IGF2BP2 SETD5 CLIP2 CTBP2 DNAAF9 HLA-B KPNA4 PTPRM
ANKRD17 SIPA1L1 MMAB RERE NR3C1 PTK2 SFPQ RABGEF1 N4BP2L2 PPFIBP1 MARCHF7 KLF7 MICAL2 PRSS23 BCAR3 PHF14 LOC112694756 HERC4 JARID2 CA12 PHC2 ATXN1 C1D CAMSAP2 ANKRD11
CD59 MACF1 LOXL2 PPP3CA BACE2 GSK3B CUL3 SMYD3 LGALS3 BDP1 MEF2A KMT2C FAM20C CD44 RALY MYO9B KIRREL1 ANKRD12 MCL1 MKLN1 ATP13A3 FOXJ3 GSE1 MBD5 CLMP

Decreased expression (100):
- IGFBP3 (insulin like growth factor binding protein 3)
- CXCL8 (C-X-C motif chemokine ligand 8)
- HSPA5 (heat shock protein family A (Hsp70) member 5)
- VIM (vimentin)
- TMSB10 (thymosin beta 10)
- HSP90B1 (heat shock protein 90 beta family member 1)
- PTMA (prothymosin alpha)
- FTL (ferritin light chain)
- F3 (coagulation factor III, tissue factor)
- TIMP3 (TIMP metallopeptidase inhibitor 3)
- SERPINE2 (serpin family E member 2)
- RPLP1 (ribosomal protein lateral stalk subunit P1)
- FN1 (fibronectin 1)
- ZMYND8 (zinc finger MYND-type containing 8)
- RAB1A (RAB1A, member RAS oncogene family)
- TMEM158 (transmembrane protein 158)
- RBM39 (RNA binding motif protein 39)
- CANX (calnexin)
- B2M (beta-2-microglobulin)
- S100A6 (S100 calcium binding protein A6)
- UBC (ubiquitin C)
- S100A9 (S100 calcium binding protein A9)
- CALR (calreticulin)
- MORF4L2 (mortality factor 4 like 2)
- RPS24 (ribosomal protein S24)
- TOP2A (DNA topoisomerase II alpha)
- H3-3B (H3.3 histone B)
- LMAN1 (lectin, mannose binding 1)
- POTEF (POTE ankyrin domain family member F)
- TUBA1B (tubulin alpha 1b)
- CALM1 (calmodulin 1)
- TMSB4X (thymosin beta 4 X-linked)
- ANLN (anillin, actin binding protein)
- P4HA2 (prolyl 4-hydroxylase subunit alpha 2)
- HSPA9 (heat shock protein family A (Hsp70) member 9)
- CCNI (cyclin I)
- HNRNPU (heterogeneous nuclear ribonucleoprotein U)
- HMGB2 (high mobility group box 2)
- RPL31 (ribosomal protein L31)
- MARCKS (myristoylated alanine rich protein kinase C substrate)
- TUBB (tubulin beta class I)
- FAM13A (family with sequence similarity 13 member A)
- BIRC6 (baculoviral IAP repeat containing 6)
- PGK1 (phosphoglycerate kinase 1)
- ZNF395 (zinc finger protein 395)
- RPL34 (ribosomal protein L34)
- RAB2A (RAB2A, member RAS oncogene family)
- RPL35A (ribosomal protein L35a)
- SEPTIN7 (septin 7)
- RPL5 (ribosomal protein L5)
- QKI (QKI, KH domain containing RNA binding)
- CYP1B1 (cytochrome P450 family 1 subfamily B member 1)
- SLC38A1 (solute carrier family 38 member 1)
- RPS5 (ribosomal protein S5)
- EIF1 (eukaryotic translation initiation factor 1)
- CALM2 (calmodulin 2)
- RPLP2 (ribosomal protein lateral stalk subunit P2)
- VDAC1 (voltage dependent anion channel 1)
- HMGB1 (high mobility group box 1)
- NUCKS1 (nuclear casein kinase and cyclin dependent kinase substrate 1)
- CENPE (centromere protein E)
- TNS3 (tensin 3)
- LGALS1 (galectin 1)
- TPT1 (tumor protein, translationally-controlled 1)
- NAMPT (nicotinamide phosphoribosyltransferase)
- RPL26 (ribosomal protein L26)
- PPIB (peptidylprolyl isomerase B)
- STC1 (stanniocalcin 1)
- MATR3 (matrin 3)
- CBX3 (chromobox 3)
- PKM (pyruvate kinase M1/2)
- IL6 (interleukin 6)
- PTGS2 (prostaglandin-endoperoxide synthase 2)
- ADM (adrenomedullin)
- SKIC3 (SKI3 subunit of superkiller complex)
- LDHA (lactate dehydrogenase A)
- SCARB2 (scavenger receptor class B member 2)
- COL3A1 (collagen type III alpha 1 chain)
- TAX1BP1 (Tax1 binding protein 1)
- RACK1 (receptor for activated C kinase 1)
- RPS23 (ribosomal protein S23)
- YBX1 (Y-box binding protein 1)
- NCOA7 (nuclear receptor coactivator 7)
- MT2A (metallothionein 2A)
- COXFA4 (cytochrome c oxidase associated subunit FA4)
- STAG2 (STAG2 cohesin complex component)
- GNAS (GNAS complex locus)
- NOP58 (NOP58 ribonucleoprotein)
- DDIT4 (DNA damage inducible transcript 4)
- CENPF (centromere protein F)
- TMEM123 (transmembrane protein 123)
- PAG1 (phosphoprotein membrane anchor with glycosphingolipid microdomains 1)
- IGFBP7 (insulin like growth factor binding protein 7)
- RRBP1 (ribosome binding protein 1)
- LAMB3 (laminin subunit beta 3)
- HNRNPK (heterogeneous nuclear ribonucleoprotein K)
- SLC25A36 (solute carrier family 25 member 36)
- CFDP1 (chromatin remodeling protein CFDP1)
- DDX17 (DEAD-box helicase 17)
- RPS13 (ribosomal protein S13)
